Vitamin K4_COLO 205
Homo sapiens, Harmonizome dataset Tahoe Therapeutics Tahoe 100M Perturbation Atlas

Vitamin K4 perturbation in COLO 205 cell line (Tahoe Therapeutics)

Set type: drug perturbation
Association: gene-drug perturbation associations by differential expression of gene following drug perturbation
Measurement: gene expression by RNA-seq

Increased expression (100):
- INTS6 (integrator complex subunit 6)
- CYP3A5 (cytochrome P450 family 3 subfamily A member 5)
- SNTB1 (syntrophin beta 1)
- DNAJC3 (DnaJ heat shock protein family (Hsp40) member C3)
- YAP1 (Yes1 associated transcriptional regulator)
- RNF43 (ring finger protein 43)
- SPRED1 (sprouty related EVH1 domain containing 1)
- GOLGB1 (golgin B1)
- DNAJC15 (DnaJ heat shock protein family (Hsp40) member C15)
- NRIP1 (nuclear receptor interacting protein 1)
- MON2 (MON2 regulator of endosome-to-Golgi trafficking)
- RUNX1 (RUNX family transcription factor 1)
- MAN1A1 (mannosidase alpha class 1A member 1)
- HDLBP (high density lipoprotein binding protein)
- SHB (SH2 domain containing adaptor protein B)
- COPA (coat protein complex I subunit alpha)
- TC2N (tandem C2 domains, nuclear)
- BICRAL (BICRA like chromatin remodeling complex associated protein)
- SMYD3 (SET and MYND domain containing 3)
- ASPM (assembly factor for spindle microtubules)
- SPRED2 (sprouty related EVH1 domain containing 2)
- DST (dystonin)
- SCFD1 (sec1 family domain containing 1)
- SOD2 (superoxide dismutase 2)
- VPS13B (vacuolar protein sorting 13 homolog B)
- DUSP16 (dual specificity phosphatase 16)
- ZNF841 (zinc finger protein 841)
- CPEB4 (cytoplasmic polyadenylation element binding protein 4)
- NCOA3 (nuclear receptor coactivator 3)
- GFPT1 (glutamine--fructose-6-phosphate transaminase 1)
- DIS3 (DIS3 exosome endoribonuclease and 3'-5' exoribonuclease)
- TOP1 (DNA topoisomerase I)
- TM9SF2 (transmembrane 9 superfamily member 2)
- UBR5 (ubiquitin protein ligase E3 component n-recognin 5)
- AOPEP (aminopeptidase O (putative))
- PNPLA7 (patatin like domain 7, lysophospholipase)
- ZNF652 (zinc finger protein 652)
- SEL1L (SEL1L adaptor subunit of SYVN1 ubiquitin ligase)
- GOSR2 (golgi SNAP receptor complex member 2)
- AHNAK (AHNAK nucleoprotein)
- KIAA0232 (KIAA0232)
- EPB41 (erythrocyte membrane protein band 4.1)
- PADI1 (peptidyl arginine deiminase 1)
- TAF1 (TATA-box binding protein associated factor 1)
- SEC24D (SEC24 homolog D, COPII component)
- GULP1 (GULP PTB domain containing engulfment adaptor 1)
- GOLGA3 (golgin A3)
- TMEM39A (transmembrane protein 39A)
- ENOX1 (ecto-NOX disulfide-thiol exchanger 1)
- HBS1L (HBS1 like translational GTPase)
- ANKRD11 (ankyrin repeat domain 11)
- ATP2A2 (ATPase sarcoplasmic/endoplasmic reticulum Ca2+ transporting 2)
- UBE2E1 (ubiquitin conjugating enzyme E2 E1)
- TRPC4AP (transient receptor potential cation channel subfamily C member 4 associated protein)
- RBM39 (RNA binding motif protein 39)
- PLSCR2 (phospholipid scramblase 2)
- OSBPL9 (oxysterol binding protein like 9)
- CFDP1 (chromatin remodeling protein CFDP1)
- AEBP2 (AE binding protein 2)
- SLC9D1 (solute carrier family 9 member D1)
- MTAP (methylthioadenosine phosphorylase)
- UBAP1 (ubiquitin associated protein 1)
- COG6 (component of oligomeric golgi complex 6)
- ALDH3A1 (aldehyde dehydrogenase 3 family member A1)
- CCDC14 (coiled-coil domain containing 14)
- ZNF146 (zinc finger protein 146)
- PDIA5 (protein disulfide isomerase family A member 5)
- DIDO1 (death inducer-obliterator 1)
- SLMAP (sarcolemma associated protein)
- USO1 (USO1 vesicle transport factor)
- HECTD4 (HECT domain E3 ubiquitin protein ligase 4)
- WDR26 (WD repeat domain 26)
- CEMIP2 (cell migration inducing hyaluronidase 2)
- BRWD1 (bromodomain and WD repeat domain containing 1)
- APPBP2 (amyloid beta precursor protein binding protein 2)
- BLCAP (BLCAP apoptosis inducing factor)
- XRRA1 (X-ray radiation resistance associated 1)
- AVL9 (AVL9 cell migration associated)
- ZNF432 (zinc finger protein 432)
- TMTC2 (transmembrane O-mannosyltransferase targeting cadherins 2)
- PIK3C2B (phosphatidylinositol-4-phosphate 3-kinase catalytic subunit type 2 beta)
- ERO1B (endoplasmic reticulum oxidoreductase 1 beta)
- SLC39A9 (solute carrier family 39 member 9)
- PPP3R1 (protein phosphatase 3 regulatory subunit B, alpha)
- SEC24A (SEC24 homolog A, COPII component)
- NEK7 (NIMA related kinase 7)
- FAM120B (family with sequence similarity 120 member B)
- NCOA1 (nuclear receptor coactivator 1)
- LARP1B (La ribonucleoprotein 1B)
- PLCB1 (phospholipase C beta 1)
- USPL1 (ubiquitin specific peptidase like 1)
- MAN1A2 (mannosidase alpha class 1A member 2)
- DDAH1 (dimethylarginine dimethylaminohydrolase 1)
- PTGR1 (prostaglandin reductase 1)
- PJA2 (praja ring finger ubiquitin ligase 2)
- CHIC2 (cysteine rich hydrophobic domain 2)
- RALY (RALY heterogeneous nuclear ribonucleoprotein)
- ANKRD17 (ankyrin repeat domain 17)
- ZNRF3 (zinc and ring finger 3)
- OPHN1 (oligophrenin 1)

Decreased expression (100):
- B2M (beta-2-microglobulin)
- EPSTI1 (epithelial stromal interaction 1)
- TPT1 (tumor protein, translationally-controlled 1)
- STS (steroid sulfatase)
- ZMYND8 (zinc finger MYND-type containing 8)
- LCN2 (lipocalin 2)
- MACC1 (MET transcriptional regulator MACC1)
- SYNE2 (spectrin repeat containing nuclear envelope protein 2)
- GAPDH (glyceraldehyde-3-phosphate dehydrogenase)
- EZR (ezrin)
- LYZ (lysozyme)
- PTMA (prothymosin alpha)
- PGK1 (phosphoglycerate kinase 1)
- TXNIP (thioredoxin interacting protein)
- PKM (pyruvate kinase M1/2)
- ERBIN (erbb2 interacting protein)
- ENO1 (enolase 1)
- EGR1 (early growth response 1)
- FOS (Fos proto-oncogene, AP-1 transcription factor subunit)
- HLA-B (major histocompatibility complex, class I, B)
- NDRG1 (N-myc downstream regulated 1)
- PERP (p53 apoptosis effector related to PMP22)
- MX2 (MX dynamin like GTPase 2)
- ITGA6 (integrin subunit alpha 6)
- ERO1A (endoplasmic reticulum oxidoreductase 1 alpha)
- TSC22D1 (TSC22 domain family member 1)
- LIMA1 (LIM domain and actin binding 1)
- RNF213 (ring finger protein 213)
- RABGAP1L (RAB GTPase activating protein 1 like)
- PRKCA (protein kinase C alpha)
- GMDS (GDP-mannose 4,6-dehydratase)
- YWHAZ (tyrosine 3-monooxygenase/tryptophan 5-monooxygenase activation protein zeta)
- TM4SF1 (transmembrane 4 L six family member 1)
- TMC5 (transmembrane channel like 5)
- STAT1 (signal transducer and activator of transcription 1)
- ERC2 (ELKS/RAB6-interacting/CAST family member 2)
- HLA-E (major histocompatibility complex, class I, E)
- KLF6 (KLF transcription factor 6)
- RIGI (RNA sensor RIG-I)
- AKAP13 (A-kinase anchoring protein 13)
- NPSR1 (neuropeptide S receptor 1)
- TJP1 (tight junction protein 1)
- EGLN3 (egl-9 family hypoxia inducible factor 3)
- ARHGAP26 (Rho GTPase activating protein 26)
- FNDC3B (fibronectin type III domain containing 3B)
- TSHZ2 (teashirt zinc finger homeobox 2)
- IFI27 (interferon alpha inducible protein 27)
- RAB11FIP1 (RAB11 family interacting protein 1)
- EPS8 (EGFR pathway substrate 8, signaling adaptor)
- ATP1B1 (ATPase Na+/K+ transporting subunit beta 1)
- JUN (Jun proto-oncogene, AP-1 transcription factor subunit)
- PLA2G2A (phospholipase A2 group IIA)
- NT5C3A (5'-nucleotidase, cytosolic IIIA)
- IFI6 (interferon alpha inducible protein 6)
- LOC112694756 (uncharaterized LOC112694756)
- CTNNB1 (catenin beta 1)
- P4HA1 (prolyl 4-hydroxylase subunit alpha 1)
- GCLC (glutamate-cysteine ligase catalytic subunit)
- UBC (ubiquitin C)
- IFIT2 (interferon induced protein with tetratricopeptide repeats 2)
- EPCAM (epithelial cell adhesion molecule)
- HLA-A (major histocompatibility complex, class I, A)
- TRIO (trio Rho guanine nucleotide exchange factor)
- NEDD9 (neural precursor cell expressed, developmentally down-regulated 9)
- LPP (LIM domain containing preferred translocation partner in lipoma)
- IGFBP3 (insulin like growth factor binding protein 3)
- MGAT5 (alpha-1,6-mannosylglycoprotein 6-beta-N-acetylglucosaminyltransferase)
- SCD (stearoyl-CoA desaturase)
- S100A6 (S100 calcium binding protein A6)
- TPI1 (triosephosphate isomerase 1)
- TMSB10 (thymosin beta 10)
- ZNF292 (zinc finger protein 292)
- OCLN (occludin)
- IFIT3 (interferon induced protein with tetratricopeptide repeats 3)
- SLC38A1 (solute carrier family 38 member 1)
- RHOBTB3 (Rho related BTB domain containing 3)
- WDR45B (WD repeat domain 45B)
- CHST11 (carbohydrate sulfotransferase 11)
- SPATA13 (spermatogenesis associated 13)
- RSAD2 (radical S-adenosyl methionine domain containing 2)
- KRT19 (keratin 19)
- AHI1 (Abelson helper integration site 1)
- LY6E (lymphocyte antigen 6 family member E)
- PMP22 (peripheral myelin protein 22)
- SP100 (SP100 nuclear body protein)
- PABPC1 (poly(A) binding protein cytoplasmic 1)
- MBNL2 (muscleblind like splicing regulator 2)
- FHL2 (four and a half LIM domains 2)
- FTL (ferritin light chain)
- RRBP1 (ribosome binding protein 1)
- PARP14 (poly(ADP-ribose) polymerase family member 14)
- ABLIM1 (actin binding LIM protein 1)
- ZKSCAN1 (zinc finger with KRAB and SCAN domains 1)
- ZFP36L1 (ZFP36 like 1 zinc finger CCCH-type)
- GNPDA1 (glucosamine-6-phosphate deaminase 1)
- ASH1L (ASH1 like histone lysine methyltransferase)
- RPL35A (ribosomal protein L35a)
- ANXA2 (annexin A2)
- MX1 (MX dynamin like GTPase 1)
- IFIH1 (interferon induced with helicase C domain 1)
